# Striatum RNA M9 Module (Magenta) PMID26900923

Organism: Mus musculus
Source: Enrichr library HDSigDB Mouse 2021
Set type: gene signatures collected for Huntington's disease research
Resource: https://www.hdinhd.org/

Genes (368):
Fen1, P4htm, Rnpep, Rtl8a, Surf2, Prr22, Mindy3, Msrb2, Arhgdig, Sgf29, Armc6, Saraf, Pithd1, Fchsd1, Czib, Rnasek, Gle1, Zdhhc4, Phf10, Leng9, Tagln3, Rrp1, Lysmd4, Med22, Rhbdd3,
Gsto1, Rnaseh2a, Ccdc166, Tada3, Mapre3, Cybc1, Jpt1, Mblac1, Cox19, Aamp, Pcbd2, Phf1, Eola1, Cndp2, Sult2b1, Fuom, Commd1, Aip, Snx17, Poc1a, Map2k5, Atxn10, Pex19, Ccdc51, Plppr2,
Csf2ra, Cox16, Srp9, Fbxl6, Cfap298, Sh3yl1, Hgsnat, Tbcb, Pabpc4, Fam32a, Atp6v1b2, Hars2, Arl6ip4, Tmed3, Nenf, Isl1, Uqcc3, Slc52a2, Spryd3, Grn, Poldip2, Bckdk, Plpp1, Dgcr6, Tsen15,
Pomgnt1, Gpn3, Nr1h3, Tmem42, Mea1, Sppl3, Ubtd1, Metap2, Mrpl39, Pigx, Dipk1b, Fam3c, Ccdc32, Dnaaf2, Ech1, Snhg20, Oxa1l, Rhno1, Timm50, Spryd4, Slc35e4, Klc1, Rfc2, Eipr1, Nkx2-3,
Elof1, Hmgn3, Brf2, Atp6ap1, Gpaa1, Bcap31, Vps28, Adck5, Rnf26, Slc7a6os, Trappc5, Tceal5, Amacr, Cisd3, Zdhhc16, Fabp3, Nt5c, Timm22, Nipsnap2, Stx7, Ifi35, Bex3, Cyb5r3, Rpl3, Snx12,
Bad, Vdac3, Hdhd3, Mettl22, Ptdss2, Ormdl1, Eid1, Tmem120a, Znhit2, Lrrc14, Klhl26, Sord, Mecr, Ddx39b, Npdc1, Gatd1, Morf4l1, Nbdy, Pkm, Usf1, Mdp1, Prpf31, Morn4, Gmds, Scg5,
Tuba1a, Zswim7, Ccnq, Zfas1, Slc16a11, Rab4b, Bex1, Enkd1, Rhbdd2, Adprh, Cks1b, Ctsl, Gemin7, Bloc1s5, Prelid3b, Nfyc, Dnajc30, Slc4a3, Vcp, Fbxw4, Spr, Pex11b, Bcas2, Sirt3, Uchl1,
Ccdc71, St6galnac6, Msrb1, Iscu, Rab32, Snx21, Mphosph6, Hdac3, Rxylt1, Rgs19, Mnat1, Kat5, Ninj1, Tmub1, Mief2, Ranbp3, Begain, Dmap1, Lipt2, Psmg3, Fzr1, Ly6h, Nck2, Slc46a1, Pcyox1l,
Yif1a, Med11, Mrps11, Rab3a, Vta1, Ebpl, Ap1m1, Ric8a, Snx11, Syt5, Mettl26, Lsm3, Ptges2, Nme1, Grhpr, Fahd1, Ssr4, Rnf114, Thy1, Pmm2, Ginm1, Gfra4, Mrps15, Gpn1, Dbnl,
Tmem91, Tusc1, Ppil1, Coq10a, Prdx2, Cmas, Glod4, Ethe1, Cd2bp2, Bscl2, Gna11, Amdhd2, Kdelr2, Zfp64, Wtip, Ngrn, Naxe, Dctn2, Faf1, Cyb5r1, Ift25, Acot1, Mrps25, Gcdh, Pdxp,
Zcchc17, Cope, Borcs8, Chchd6, Nme2, Eefsec, Pcnp, Zmat5, Rnf25, Arfip2, Dhrs1, Dcakd, Rnaseh2c, Jtb, Eef1a1, Rpl18, Apex1, Rnaseh2b, Omg, Tpra1, Klhdc3, Tsfm, Ube2l3, Degs1l, Sri,
Psmb5, Atp6v0e2, Akr1a1, Rp9, Bax, Stx18, Rhbdl1, Cryz, Tmsb10, Apmap, Mrps22, Tsen34, Map1lc3a, Kdf1, Stx12, Wdr83, Thoc7, Xpnpep1, Spire2, Tceal3, Katnb1, Antkmt, Bub3, Rpp21, Rogdi,
Ergic3, Aprt, Pih1d1, Prdx4, Eif6, Noa1, Mrps34, Dnajb6, Gng3, Psmd9, Slc22a17, Snrpb, Ift22, Capns1, Arl16, Mpnd, Tmem165, Faim, Ptpa, Nsfl1c, Mtg1, Fbxw9, Higd2a, Adh5, Vbp1,
Sqstm1, Pnpo, Pole4, Laptm4a, Mvk, Imp3, Tmem101, Nfu1, Kdelr1, Mllt11, Cyb561, Dph3, Cited2, Dhrs4, Tmem183a, Marchf2, Rdh14, Ywhaq, Gcsh, Chmp6, Fbxo44, Myd88, Gdi1, Babam1, Nucb1,
Coq4, Snrnp25, Eif2b2, Alad, Gale, Kptn, Cox6b2, Hcfc1r1, Cyc1, Nudt8, Tubg2, Kazald1, Atp6v1g2, Ppcs, Snhg3, Epdr1, B3galt4, Upf3a

Study: PMID:26900923
